Gene set: CHMP5
Species: Homo sapiens
Database: Harmonizome dataset CM4AI KOLF21J CRISPRi Gene Perturbation Atlas
Description: charged multivesicular body protein 5. CHMP5 belongs to the chromatin-modifying protein/charged multivesicular body protein (CHMP) family. These proteins are components of ESCRT-III (endosomal sorting complex required for transport III), a complex involved in degradation of surface receptor proteins and formation of endocytic multivesicular bodies (MVBs). Some CHMPs have both nuclear and cytoplasmic/vesicular distributions, and one such CHMP, CHMP1A (MIM 164010), is required for both MVB formation and regulation of cell cycle progression (Tsang et al., 2006 [PubMed 16730941]).[supplied by OMIM, Mar 2008] (NCBI Entrez Gene Database, 51510)
Set type: gene perturbation
Association: gene-gene perturbation associations by differential expression of gene A following perturbation of gene B
Measurement: gene expression by RNA-seq

Increased expression (253):
NTRK2, ZEB2, UNC13C, PNMA5, RRAD, VSTM2B, IL17RC, KCNJ8, KCNJ9, SLC15A5, SPOCD1, TUBB8, MAGEA9, CYP2E1, XPNPEP2, SIX1, IL4I1, ABCC9, IL11RA, SLC6A1, C1orf53, USP26, CHRND, RXFP4, IGFL3,
HCRTR2, SERF1B, C11orf87, ITIH4, UPP2, ZNF804A, TP53INP2, PMCH, RAMP1, CNDP1, FGF4, CD180, VENTX, PFKFB1, MPP4, REM2, TRPV5, RPL3L, ZNF324B, UMODL1, SUSD5, GMNC, TREML1, NCCRP1, TMEM40,
MYO16, CLEC14A, CYSRT1, FAM240C, RIPK4, PNLIPRP1, LDB3, ACER1, SPI1, TAF9B, TMPRSS6, ENKUR, ARL14EPL, PARVG, HSPA12B, SCEL, KY, AGA-DT, SPMIP3, GREP1, PVALEF, TMEM238L, CCNP, H2BC13, DYNLT4,
CPLANE2, VEGFD, CCDC9B, CSAG1, ABCB11, LRRC71, BBS5, AKR1D1, IRF8, C1orf87, ARL5C, CAPN14, FPR1, ZNF99, ZNF98, SLC22A14, P2RY8, CKM, TMEM236, TIMD4, GLIPR1L2, S100G, NPFF, SPDYE17, CFAP45,
ESR1, SLC9A2, OR2A12, GGACT, TMCO2, KLHL35, GPR78, PRSS54, SLC6A17, TMEM202, LAIR1, EMP1, TMEFF1, ODF4, MUC13, PPP1R14C, RGCC, CALHM2, CAMK2B, NUPR1, PALMD, GLYATL3, TMEM132D, KCNK2, KCNK9,
TNR, ETNPPL, OR9A2, CTAGE9, HRCT1, THBD, FLRT3, GFY, NAT2, KCNA1, ABI3, LAMB3, TM4SF19, FAM151A, TMEM255A, BCL2L15, HSD11B1, SIGLEC11, C8orf89, ZEB1, KLK6, TRHR, CHIT1, CTXN3, ITGA10,
EPHA5, SCNN1B, CFB, NAT16, CD8B, LRRC31, GPRC5A, APOL3, PADI3, LAMP5, OR14A16, SLCO1C1, EPO, AOC1, GALNT9, SHBG, APOL1, GCM1, RDH16, OTX1, GPD1, NLRP6, ABCA13, CD80, FAM221A,
HAAO, MROH6, PCDHB16, HCFC1R1, KPNA6, CDK20, MAFK, MAP2K6, SSU72, SLC14A2, PKDCC, METTL18, H1-4, RNF19B, BICD1, TNC, MMP26, SLC9A8, RALB, GRIPAP1, DLGAP2, LAYN, HELLS, CTIF, CXXC4,
C16orf46, FAM193B, BICDL2, SEMA6A, ABCB8, DDX50, HENMT1, PCDHGB6, PHYHIP, ARHGEF6, FKBP6, C2CD4C, CLEC2L, SLC26A8, CDHR2, IFI27L2, PDE4DIP, ALKBH7, SPRING1, TUNAR, CCAR2, CAV3, MAP7D1, TAF8, KLHL11,
PSME3, RPUSD4, GABARAPL1, PLD1, CNTNAP2, TRAF5, KAZN, ZNF322, FAM185A, BCL7A, PKIG, NAT9, RNF4, TUT7, GPR3, DAB2IP, UCHL3, BECN1, TPRA1, INPP5A, GALNS, UBL5, SEPTIN10, OTX2, LRFN4,
TMEM39B, SEMA4B, ETV6

Decreased expression (142):
- DIS3 (DIS3 exosome endoribonuclease and 3'-5' exoribonuclease)
- SEMA3C (semaphorin 3C)
- FHIP1A (FHF complex subunit HOOK interacting protein 1A)
- ABCB5 (ATP binding cassette subfamily B member 5)
- H2BC18 (H2B clustered histone 18)
- PILRB (paired immunoglobin like type 2 receptor beta)
- HLA-F (major histocompatibility complex, class I, F)
- CLN6 (CLN6 transmembrane ER protein)
- ADGRE2 (adhesion G protein-coupled receptor E2)
- ACTL8 (actin like 8)
- KLHL31 (kelch like family member 31)
- HSPB6 (heat shock protein family B (small) member 6)
- COL11A2 (collagen type XI alpha 2 chain)
- KPNA7 (karyopherin subunit alpha 7)
- FAM186B (family with sequence similarity 186 member B)
- WDR93 (WD repeat domain 93)
- APOBEC3D (apolipoprotein B mRNA editing enzyme catalytic subunit 3D)
- RGN (regucalcin)
- RLN1 (relaxin 1)
- CBFA2T3 (CBFA2/RUNX1 partner transcriptional co-repressor 3)
- TPPP (tubulin polymerization promoting protein)
- PTX3 (pentraxin 3)
- IZUMO3 (IZUMO family member 3)
- MYCT1 (MYC target 1)
- C19orf38 (chromosome 19 open reading frame 38)
- SERF1A (small EDRK-rich factor 1A)
- RP1L1 (RP1 like 1)
- ATP8B4 (ATPase phospholipid transporting 8B4 (putative))
- YY2 (YY2 transcription factor)
- SLC5A8 (solute carrier family 5 member 8)
- IDUA (alpha-L-iduronidase)
- ADAMTS15 (ADAM metallopeptidase with thrombospondin type 1 motif 15)
- OR2A5 (olfactory receptor family 2 subfamily A member 5)
- ETV7 (ETS variant transcription factor 7)
- ECE1 (endothelin converting enzyme 1)
- RTBDN (retbindin)
- PNMA8C (PNMA family member 8C)
- GDPD5 (glycerophosphodiester phosphodiesterase domain containing 5)
- RNF128 (ring finger protein 128)
- ETFBKMT (electron transfer flavoprotein subunit beta lysine methyltransferase)
- MRAP (melanocortin 2 receptor accessory protein)
- TNNI3K (TNNI3 interacting kinase)
- HKDC1 (hexokinase domain containing 1)
- CCDC177 (coiled-coil domain containing 177)
- GPRASP3 (G protein-coupled receptor associated sorting protein family member 3)
- LINC02560 (long independently transcribed non-coding RNA 2560)
- PCDHGB1 (protocadherin gamma subfamily B, 1)
- EBF4 (EBF transcription factor 4)
- DUSP8 (dual specificity phosphatase 8)
- SFRP4 (secreted frizzled related protein 4)
- DCLK2 (doublecortin like kinase 2)
- FUBP3 (far upstream element binding protein 3)
- CHMP5 (charged multivesicular body protein 5)
- SNRPE (small nuclear ribonucleoprotein polypeptide E)
- LETM1 (leucine zipper and EF-hand containing transmembrane protein 1)
- CHST4 (carbohydrate sulfotransferase 4)
- DRC10 (dynein regulatory complex subunit 10)
- GLIS3 (GLIS family zinc finger 3)
- PIK3R1 (phosphoinositide-3-kinase regulatory subunit 1)
- NDUFAF4 (NADH:ubiquinone oxidoreductase complex assembly factor 4)
- EMP3 (epithelial membrane protein 3 (MAM blood group))
- PRSS35 (serine protease 35)
- SPATA18 (spermatogenesis associated 18)
- TPGS2 (tubulin polyglutamylase complex subunit 2)
- SPMIP5 (sperm microtubule inner protein 5)
- NPAS2 (neuronal PAS domain protein 2)
- PCDHB3 (protocadherin beta 3)
- MALL (mal, T cell differentiation protein like)
- PLEKHO1 (pleckstrin homology domain containing O1)
- TMEM203 (transmembrane protein 203)
- FOXL2NB (FOXL2 neighbor)
- ADAMTS4 (ADAM metallopeptidase with thrombospondin type 1 motif 4)
- CFAP210 (cilia and flagella associated protein 210)
- CDK15 (cyclin dependent kinase 15)
- PRPF38B (pre-mRNA processing factor 38B)
- MAML2 (mastermind like transcriptional coactivator 2)
- ZC3H7B (zinc finger CCCH-type containing 7B)
- SPIN2A (spindlin family member 2A)
- RCN1 (reticulocalbin 1)
- UHMK1 (U2AF homology motif kinase 1)
- LIMD1 (LIM domain containing 1)
- MALRD1 (MAM and LDL receptor class A domain containing 1)
- PANK3 (pantothenate kinase 3)
- RUVBL2 (RuvB like AAA ATPase 2)
- TMEM167A (transmembrane protein 167A)
- ASAH1 (N-acylsphingosine amidohydrolase 1)
- MDH1B (malate dehydrogenase 1B)
- NOMO2 (NODAL modulator 2)
- CCDC81 (coiled-coil domain containing 81)
- KIF13B (kinesin family member 13B)
- ARHGAP5 (Rho GTPase activating protein 5)
- PEX5L (peroxisomal biogenesis factor 5 like)
- HTR7 (5-hydroxytryptamine receptor 7)
- FSTL3 (follistatin like 3)
- PTPRN (protein tyrosine phosphatase receptor type N)
- USP25 (ubiquitin specific peptidase 25)
- WDR37 (WD repeat domain 37)
- GAK (cyclin G associated kinase)
- MARCHF3 (membrane associated ring-CH-type finger 3)
- NPTX1 (neuronal pentraxin 1)
- ATOSB (atos homolog B)
- CSTB (cystatin B)
- ZDHHC9 (zDHHC palmitoyltransferase 9)
- TARS1 (threonyl-tRNA synthetase 1)
- SHB (SH2 domain containing adaptor protein B)
- PHF12 (PHD finger protein 12)
- SDC4 (syndecan 4)
- RAB8A (RAB8A, member RAS oncogene family)
- KCNK17 (potassium two pore domain channel subfamily K member 17)
- NUP214 (nucleoporin 214)
- PDCD6 (programmed cell death 6)
- KIAA0232 (KIAA0232)
- BCL2L12 (BCL2 like 12)
- DCUN1D1 (defective in cullin neddylation 1 domain containing 1)
- KNOP1 (lysine rich nucleolar protein 1)
- CEP192 (centrosomal protein 192)
- MRPL44 (mitochondrial ribosomal protein L44)
- PHLDA3 (pleckstrin homology like domain family A member 3)
- TMEM144 (transmembrane protein 144)
- NABP1 (nucleic acid binding protein 1)
- SNX21 (sorting nexin family member 21)
- PGAM5 (PGAM family member 5, mitochondrial serine/threonine protein phosphatase)
- ZNF511 (zinc finger protein 511)
- RAB19 (RAB19, member RAS oncogene family)
- CACNG6 (calcium voltage-gated channel auxiliary subunit gamma 6)
- LECT2 (leukocyte cell derived chemotaxin 2)
- GTF2F2 (general transcription factor IIF subunit 2)
- ACAP3 (ArfGAP with coiled-coil, ankyrin repeat and PH domains 3)
- GRPEL2 (GrpE like 2, mitochondrial)
- RPL35A (ribosomal protein L35a)
- ASAP3 (ArfGAP with SH3 domain, ankyrin repeat and PH domain 3)
- MEAF6 (MYST/Esa1 associated factor 6)
- NDUFV2 (NADH:ubiquinone oxidoreductase core subunit V2)
- DUS3L (dihydrouridine synthase 3 like)
- TBC1D10A (TBC1 domain family member 10A)
- RNF113A (ring finger protein 113A)
- ITGB3BP (integrin subunit beta 3 binding protein)
- TSTD2 (thiosulfate sulfurtransferase like domain containing 2)
- CCDC102A (coiled-coil domain containing 102A)
- SIRT1 (sirtuin 1)
- LSM5 (LSM5 homolog, U6 small nuclear RNA and mRNA degradation associated)
- RPL28 (ribosomal protein L28)
